CPC006 A375 6H-bms-536924-11.1
Homo sapiens, Enrichr library LINCS L1000 Chem Pert

Set type: genes differentially expressed after treatment with a drug or compound
Resource: https://clue.io/

Up-regulated or higher (23):
OXCT1 GPATCH3 ARID4B WASHC3 HK1 ELK1 HGF LHCGR ABI2 CCDC86 CTSL TCP11L1 SHB IFT122 CBLL1 IGF2BP2 BCKDHB CHAC1 IGF1R JUN ANKRD27 CAPN10 IGHM

Down-regulated or lower (56):
- ASIC2 (acid sensing ion channel subunit 2)
- CIB2 (calcium and integrin binding family member 2)
- FGF5 (fibroblast growth factor 5)
- LINC01565 (long independently transcribed non-coding RNA 1565)
- CHMP6 (charged multivesicular body protein 6)
- PLPP1 (phospholipid phosphatase 1)
- ADAMTS7 (ADAM metallopeptidase with thrombospondin type 1 motif 7)
- FOXO1 (forkhead box O1)
- BCLAF1 (BCL2 associated transcription factor 1)
- FAM149B1 (family with sequence similarity 149 member B1)
- CALU (calumenin)
- EZH2 (enhancer of zeste 2 polycomb repressive complex 2 subunit)
- ARMC9 (armadillo repeat containing 9)
- EHMT1 (euchromatic histone lysine methyltransferase 1)
- CCR9 (C-C motif chemokine receptor 9)
- AKR1B1 (aldo-keto reductase family 1 member B)
- LPGAT1 (lysophosphatidylglycerol acyltransferase 1)
- GDI2 (GDP dissociation inhibitor 2)
- HOMER2 (homer scaffold protein 2)
- TMEM230 (transmembrane protein 230)
- APMAP (adipocyte plasma membrane associated protein)
- CEP131 (centrosomal protein 131)
- PTPN1 (protein tyrosine phosphatase non-receptor type 1)
- RUVBL1 (RuvB like AAA ATPase 1)
- SMNDC1 (survival motor neuron domain containing 1)
- EED (embryonic ectoderm development)
- ATP11A (ATPase phospholipid transporting 11A)
- CENPS (centromere protein S)
- GTF3C2 (general transcription factor IIIC subunit 2)
- HLA-DRA (major histocompatibility complex, class II, DR alpha)
- CNPY2 (canopy FGF signaling regulator 2)
- AP1M2 (adaptor related protein complex 1 subunit mu 2)
- CCL5 (C-C motif chemokine ligand 5)
- HLA-DMA (major histocompatibility complex, class II, DM alpha)
- CACNA1I (calcium voltage-gated channel subunit alpha1 I)
- BET1 (Bet1 golgi vesicular membrane trafficking protein)
- HDAC6 (histone deacetylase 6)
- NPRL2 (NPR2 like, GATOR1 complex subunit)
- CDC40 (cell division cycle 40)
- CDV3 (CDV3 homolog)
- HCN2 (hyperpolarization activated cyclic nucleotide gated potassium and sodium channel 2)
- HSPH1 (heat shock protein family H (Hsp110) member 1)
- ARHGAP25 (Rho GTPase activating protein 25)
- ABHD2 (abhydrolase domain containing 2, acylglycerol lipase)
- ATP2C1 (ATPase secretory pathway Ca2+ transporting 1)
- AQP1 (aquaporin 1 (Colton blood group))
- DICER1 (dicer 1, ribonuclease III)
- CHAT (choline O-acetyltransferase)
- GHRHR (growth hormone releasing hormone receptor)
- ATP5MJ (ATP synthase membrane subunit j)
- SH3BP5 (SH3 domain binding protein 5)
- CLN8 (CLN8 transmembrane ER and ERGIC protein)
- ABCA6 (ATP binding cassette subfamily A member 6)
- CHMP1B (charged multivesicular body protein 1B)
- DOCK5 (dedicator of cytokinesis 5)
- EML3 (EMAP like 3)
